# Transplanted Heart Complication C0340529 mouse GSE582 sample 373

Organism: Mus musculus
Source: Enrichr library Disease Perturbations from GEO
Set type: genes differentially expressed in disease samples or models against controls
Resource: http://www.ncbi.nlm.nih.gov/geo/

Up-regulated or higher (308):
Abracl Actg1 Actr2 Actr3 Adam8 Aldoa Anp32b Anxa1 Anxa11 Anxa2 Apoc2 App Arf1 Arg1 Arhgdia Arhgdib Arl6ip1 Arpc2 Arpc3 Atp1b3 Atp5c1-ps Atp6v0c AW112010 Basp1 Bcl2a1d
Btf3 Btg1 C1qb Ca2 Calm1 Capza1 Ccl2 Ccl5 Ccl9 Ccnb2 Ccr1 Ccr5 Cct4 Cct7 Cd14 Cd164 Cd48 Cd52 Cd53 Cd74 Cd8a Cd8b1 Cebpb Cfl1 Cfp
Chil3 Clec4d Clic1 Clic4 Cmpk1 Cmtm7 Cnn2 Coro1a Cox6a1 Cst7 Cstb Ctla2a Ctla4 Ctsc Ctsh Ctss Ctsz Cxcl10 Cxcl9 Cyba Cyrib Cytip Dek Dnaaf10 Dnajc9
Dusp1 Dynll1 Eef1a1 Eif2s1 Eif3c Eif3m Eno1b Erdr1x Erh Ero1a Esd Fcgr1 Fcgr2b Fos Fth1 Ftl1-ps2 Fxyd5 Gbp2 Gbp2b Gbp3 Gbp7 Gimap4 Glrx Gm11847 Gm15772
Gm4354 Gnai2 Gnai3 Grina Gsk3a Gzmb H19 H2-Ab1 H2-Q7 H2ac6 H2az1 H3f3a Hck Hif1a Hk1 Hmox1 Hnrnpa2b1 Hprt1 Hsp90aa1 Hsp90ab1 Hsp90b1 Hspa1a Hspa1b Hspa5 Hspa8
Hspd1 Hspe1 Hsph1 Id2 Ier3 Ifi211 Ifi30 Ifi47 Igtp Il1b Il1rn Irf1 Irgm1 Itgb2 Jund Kif22 Klf6 Klrc1 Klrd1 Lamp2 Laptm5 Ldha Lgals1 Lgals3 Lgmn
Lilrb4a Lilrb4b LOC381765 LOC674800 Lrrc59 Lta4h Lyz2 Manf Mir686 Ms4a6c Msn Mt1 Mt2 Psap Mthfs Myh9 Nampt Ndrg1 Npc2 Npm1 Nsa2 Ostf1 Pabpc1 Pcbp1 Pcna
Pdcd1 Pgam1 Pgk1 Pira13 Pirb Pkm Pla2g7 Plac8 Plaur Plbd1 Plin2 Pnp Ppa1 Ppia Prdx1 Prdx5 Prdx6 Prdx6b Procr Psat1 Psma2 Psma3 Psma6 Psmb8 Psme2
Ptma Ptpn1 Ptprcap Rab5c Rab5if Rac1 Rac2 Rack1 Ran Rbm3 Rnf19b Rpl10a Rpl13a Rpl18 Rpl19 Rpl21 Rpl22l1 Rpl23a Rpl27a Rpl28 Rpl3 Rpl37 Rpl5 Rpl6 Rpl7
Rpl7a Rpl8 Rplp0 Rps10 Rps11 Rps15a Rps16-ps2 Rps18-ps6 Rps19 Rps2 Rps23 Rps26 Rps27rt Rps28 Rps3 Rps3a1 Rps5 Rps6 Rps7 S100a10 S100a11 S100a4 S100a6 S100a8 S100a9
Saa3 Sec61g Selplg Sema4d Serpinb2 Serpinb9 Serpine1 Serpinh1 Sgk1 Spp1 Sh2d2a Skap2 Slc11a1 Slc2a1 Slc3a2 Smc4 Snrpe Snrpg Tagln Tagln2 Taldo1 Tgfbi Tgtp1 Thbs1 Thy1
Timp1 Timp3 Tmsb10 Tmsb4x Tnfaip2 Lcp1 Tpi1 Tpm1 Tpm4 Tra2b Trav9d-3 Trim28 Tspan4 Tuba1c Tubb3 Tubb5 Tubb6 Txn1 Txnrd1 Tyrobp Uba2 Ubc Ubd Ube2n Uck2
Ugdh Ugt1a10 Upp1 Vasp Vmp1 Wdr1 Ybx1 Ywhah

Down-regulated or lower (292):
Acaa2, Acadm, Aco2, Acot13, Acta1, Actc1, Alas2, Alb, Amy2a4, Amy2a5, Angptl2, Ankrd1, Apoe, Arl2bp, Art1, Atp2a2, Atp5f1a, Atp5f1c, Atp5f1e, Atp5if1, Atp5mj, Atp5mk, Atp5pf, Atp5po, B2m,
BC004004, Bgn, Bpgm, Bsg, C3, C4a, Calu, Ccl21a, Ccl8, Ccn2, Ccr2, Cd81, Cd99, Cebpd, Cfd, Cfhr4, Chchd10, Chchd3, Ckmt2, Clu, Cog6, Col15a1, Col1a1, Col1a2, Col3a1,
Col4a1, Col4a2, Col5a2, Col6a1, Col8a1, Cox5b, Cox6a2, Cox7a1, Cox7a2, Cox7a2l, Cox7c, Cox8b, Cp, Cpe, Crip1, Cs, Csrp2, Csrp3, Cst3, Ctrb1, Cyb5r3, Cyc1, Cystm1, Dcn, Dscaml1,
Dsp, Dstn, Ech1, Eef1a2, Egr2, Eif4a2, Eln, Elob, Eng, Eno3, F2r, Fabp3, Fbln2, Fbn1, Fh1, Fhl2, Fkbp9, Fmc1, Fscn1, Fstl1, Fxyd1, Gas6, Ghitm, Gja1, Gm10221,
Gm3724, Gnas, Golga4, Gpx3, Grcc10, Gsn, Gstm1, H1f0, H2-Aa, H2-D1, H2-Ea, H2-Eb1, H2-K1, H2-L, Hadhb, Hba-a1, Hba-a2, Hbb-b1, Hbb-b2, Hcfc1r1, Hspb8, Idh2, Igha, Ighg, Ighg1,
Ighg2b, Ighv1-54, Ighv1-74, Igkc, Igkj1, Igkv4-58, Igkv4-59, Igkv4-68, Igkv4-70, Igkv4-72, Igkv4-74, Igkv4-91, Igkv6-15, Igsf10, Iigp1, Inpp5a, Irgm2, Isca1, Itm2b, Bri3, Ivns1abp, Jchain, Lamp1, Laptm4a, Ldb3,
Lmo7, LOC100046359, LOC100504882, Lpl, Ltbp4, Lum, Ly6c1, Ly6e, Map1lc3a, Marcks, Mb, Mcrip1, Mdh2, Mfap5, Mfge8, Mgp, Mmp14, Mup3, Mup4, Mup7, Mxd4, Mybpc3, Myh6, Myh7, Myl1,
Myl12a, Myl12b, Myl2, Myl3, Myom1, Ndrg2, Ndufa11, Ndufa5, Ndufa7, Ndufa9, Ndufab1, Ndufb11, Ndufb2, Ndufb3, Ndufb5, Ndufb6, Ndufb8, Ndufb9, Ndufc1, Ndufs1, Ndufs2, Ndufs3, Ndufs5, Ndufs6, Ndufv1,
Ndufv2, Nipsnap2, Nkiras1, Nnt, Nppa, Nppb, Nrap, Ogdh, Ogn, Oxct1, Park7, Pcolce, Pde4dip, Pdha1, Pdhb, Pfkm, Pgam2, Phyh, Plk3, Polr2m, Postn, Ppic, Prdx3, Prkar1a, Prss2,
Prss3b, Ptgds, Ptms, Pygb, Pygm, Rabac1, Rbp1, Rcan1, Reg3b, Rflnb, Rnf10, Rpl34, Rpl37a, Rplp1, Rps24, Ryr2, S100a1, Sar1a, Scx, Sdhb, Sdhc, Sdhd, Sem1, Serinc3, Serpina3g,
Serpina3n, Serpine2, Serping1, Sesn1, Sfrp2, Sh3bgr, Mup1, Slc25a4, Slmap, Smdt1, Smpd1, Sod3, Sparc, Sparcl1, Sprr1b, Sptbn1, Stmp1, Svil, Tmem119, Tmem176a, Tmem176b, Tmem205, Tnnc1, Tnni3, Tnnt2,
Trp53inp2, Try10, Try5, Twf2, Txndc5, Ubb, Ube2b, Uqcr10, Uqcr11, Uqcrb, Uqcrc1, Uqcrc2, Uqcrh, Uqcrq, Vkorc1, Wbp1, Wnk1

Study: GSE582
